CPC012 NPC 24H-BRD-K82971429-10.0
Homo sapiens, Enrichr library LINCS L1000 Chem Pert

Set type: genes differentially expressed after treatment with a drug or compound
Resource: https://clue.io/

Up-regulated or higher (108):
ADCY2, ADH5, ADK, ALG8, ALOX5AP, ANKRD12, AOX1, ASRGL1, BET1, BRAP, BRD3OS, BTBD1, BTF3P11, BTN2A2, CABP5, CBLL1, CCDC91, CCL25, CD81, CDHR1, CEP97, CHPF2, CLN3, COL8A2, CREB1,
CTF1, CTRB2, CTTN, CUL9, CYP2R1, CYP2W1, DBH, DCAF10, DKK3, DYNC2LI1, EDA2R, EFCAB11, EP300, EPAS1, EPOR, ERLIN1, GABBR2, ID4, IL22RA1, IL27RA, IL6ST, IMPG1, IPPK, ITGA7, KCNK5,
KCNMA1, KCNQ1, KLHL27, KLK13, KPNB1, KRT16, MAB21L1, MAIP1, MPZL1, MTMR4, MVB12B, NEU2, NFX1, NPR2, NR0B1, NR0B2, NTRK2, NUDT21, NUDT9, OGFRL1, OXA1L, PCDH7, PDK3, PLA2G2E, PLSCR2,
PLXDC1, PLXNA1, POU4F3, PPARG, PPFIBP2, PRDM5, PRKAG2, PTMA, PTPRJ, QKI, RBM15B, RFPL2, RFX1, RPL31, RRP8, SGF29, SLC27A3, SLC29A1, SLC30A10, SLC3A2, SMC1A, SMC3, SNAPC3, SNCA, SQLE,
SSTR3, SYNGR3, TCF12, THAP11, TRIM13, UBE2C, WSB1, XK

Down-regulated or lower (46):
DAG1 ACOT9 CORO1A ABCF1 KIFBP GOLGB1 IARS2 NTRK2 CHI3L1 ADAM3A PIP4K2B AGBL5 CLCA2 NRIP1 ATN1 CHMP6 CCL19 CHRNA4 IQGAP1 TGFBR2 CRB1 BECN1 CNPY2 FXR1 IFNA2
ARHGAP28 ANXA3 CALCOCO1 ASGR2 ASPH HFE DDX18 GNAS DLGAP1 CHMP3 DHRS2 CEBPE PIGB ATP6V1D GGTLC2 ESRRA CLSTN1 CA12 ADAM28 CEP85 ALOX5
